Cell-Type-Specific Methylomes Profiled Ultralow-Input GSE88716 1
Mus musculus, Enrichr library RNAseq Automatic GEO Signatures Mouse

Study: GSE88716
Set type: genes differentially expressed between conditions of a GEO RNA-seq study

Up-regulated or higher (250):
Chd9, Nrep, Kcnc1, 2310061I04Rik, Rcan3, Ca8, Pard6a, Alpk2, H2-T24, Plekhd1, Kank2, Adamts18, Kctd12, Muc3a, Icmt, Gprc5c, Rps13, Rps13-ps2, St18, Stap2, H2-T23, Atg2a, Zfp950, Tll1, Neurod1,
Hbegf, Ltbp3, Snrpf, Spag1, Pik3ip1, Atp2b3, Rec8, Dpm3, Ulk1, Maml3, Uncx, Rnf122, Mindy2, Adcy1, Lgi3, Pvalb, GM9747, Nxn, Ltbp2, Fat2, Kcnd2, Syt2, Ccdc107, Grm1, Abhd14b,
Sh2d1a, Kcnj12, Scn2b, Ust, Tunar, Prodh2, Cep76, Mrpl55, Creb5, Tfap2b, Nptx1, Zfp385c, Dennd2b, Siva1, Ackr1, Als2, Ppp1r17, Tenm1, Spp1, Kcng4, Gabpb2, Mtss1, 5330438D12Rik, Sh3bgr, Camk2n2,
Lhx1, Il22b, Wnt3, Gabra6, Slc39a2, Grin2c, Rgs8, Mgp, Ccdc28b, Adam1a, Gnat1, Wscd2, Hjurp, En2, Smim19, Smarcd2, Erdr1x, Tmem108, Meis1, Dusp5, Epn3, Wdr31, Inpp5a, Fgfr1, Reln,
Cnpy1, Paxbp1, Homer3, Patj, Gng11, Rps3a1, Zic4, Megf11, Flt3, Baz1b, Tmem258, Klk6, Mid1, Alkbh7, Sgip1, Map7d1, Fam107b, Zfp467, Mpp4, Pkib, Rpl34, Btg1, Defb42, Col7a1, Cthrc1,
Mab21l1, Gdf10, Shisa6, Trim6, Cadm3, Fat1, Unc13c, Tmem163, Inpp5f, Snhg16, Cgnl1, Ctbp2, Shox2, Myt1, Pld5, Gm11225, Irx2, Cacna1g, Slirp, Tgfbr3, Pde5a, Cgn, Pou4f2, Bmp1, GM20678,
Fcor, Etv1, Unc5b, Tspan4, Mapk12, Mettl3, Grm4, Kbtbd11, Tbc1d4, Bptf, Ctxn3, Pttg1, Shf, Pcsk6, Pde1c, Unc5c, Sf1, Cabp2, Rnf152, Arhgef33, Tmem229b, Rigi, Zic1, Slc41a3, Lime1,
Psd2, Sema6a, Arl4c, Cbln1, Lurap1, Fnbp1, Ifitm1, Hbb-bt, Ago3, Sycp1, Chd7, Tcf7l2, Gng13, Pcp2, Iqck, Trmt9b, Epb41, Fgf7, Unc13d, Nrk, Mpp7, Pebp1, Tnrc6a, Trim67, Cbx7,
Steap2, Cdh15, Tmem208, Neb, D430041D05Rik, Tprn, Tulp3, Il16, Cbx4, Terf1, Foxj2, Aifm3, 4833420G17Rik, Smim18, Fads6, Ebf1, Zfhx2, Echdc2, Crtam, Il22, Hpcal1, Prox1, Mtcl1, Grid2, Smpx,
Dab2ip, Chn2, Olfm3, Slc22a15, Asgr1, Bcdin3d, Diablo, Cbln3, Cecr2, Sv2c, Bcl2l15, Kif26b, Itga7, Ca15, Dennd4b, Ldoc1, Ide, Arl5c, Il20rb, Snrk, Cacna1a, Gm10308, Gm10600, Ptpn22, H2ac25

Down-regulated or lower (250):
9530068E07Rik, Acaa2, Acsbg1, Acsl3, Acsl5, Actn4, Actr3b, Adap1, Adcy2, Ak3, Ak5, Aldh1l1, Anxa5, Ap1m1, Apba2, Apbb1, Apoe, App, Arhgdig, Arhgef4, Arpp19, Arpp21, Asns, Atcay, Atl1,
Atp6v1b2, Atp6v1h, Basp1, Bhlhe40, Btbd8, C1ql3, Hpca, Cacnb3, Caly, Camk1, Camkv, Capzb, Ccnd2, Ccny, Cd34, Cdc37, Cdc42se2, Celf4, Cers1, Chi3l1, Chmp1a, Chn1, Clu, Cpe, Cpne6,
Cracdl, Creg2, Crhbp, Crip2, Csf1r, Csnk1g2, Cspg5, Ctso, Ctss, Cx3cl1, Cyb561, Cyp46a1, Cyria, Dbn1, Ddost, Dgat2, Dkk3, Dlgap2, Dtnbp1, Dusp6, Eif5a, Eno1b, Ephb6, Epn1, Fads1,
Fam13c, Fam163b, Fam81a, Fbxo31, Fbxw7, Frzb, Gabra4, Gabra5, Gdi1, Gipc1, Glul, Gm10182, Gm15459, Gm4202, Gnb1, Gosr2, Gpd2, Gpm6b, Grin2b, Grm3, Gsg1l, Gstm5, Hexb, Hnmt, Hnrnpk,
Homer2, Hpcal4, Hs3st2, Hspd1, Idh1, Jcad, Kalrn, Katnal1, Kcnh7, Kcnip3, Khdrbs3, Kif5a, Kif5b, Kifbp, Kifc2, Klf10, Klhl2, Lamp5, Dld, Lgmn, Lix1, Lmo3, Lrrtm1, Luzp2, Maob,
Map1b, Map2k1, Matk, Lpcat4, Mef2c, Mfge8, Mgll, Mlip, Mmp17, Mmut, Mobp, Mpi, Mpped1, Mrtfb, Nat14, Nav3, Ncald, Ncoa4-ps, Ndrg2, Ndrg4, Necab1, Nefl, Nell2, Ngef, Nin,
Nrsn1, Nsf, Nsmf, Omg, Osbpl1a, P2ry12, Paip1, Pak3, Pam, Pcsk2, Pde1a, Pde2a, Pde8b, Pdha1, Pdzrn3, Pea15a, Pgs1, Phactr1, Phf24, Pink1, Pja2, Pkm, Plcb1, Pld3, Ccn3,
Pnma8a, Ppp1r1a, Ppp2r2b, Ppp2r5c, Prepl, Prickle1, Prickle2, Prkar1b, Prkar2b, Prkcb, Psat1, Psd, Ptk2b, Rab1b, Rab31, Rangap1, Rapgef4, Rapgef5, Rasal1, Rasgef1a, Rasgef1c, Rasgrp1, Rbbp7, Rbm45, Rgl1,
Rgs4, Scn1b, Secisbp2l, Septin5, Septin7, Serpina3n, Serpine2, Sfxn3, Sgtb, Sh3bgrl, Sipa1l1, Slc1a2, Smpd3, Snca, Snrpn, Sntg1, Snx5, Sox5, Sparcl1, Spats2l, St6gal2, St6galnac5, Stau2, Stmn4, Sult4a1,
Susd4, Syt16, Syt17, Syt5, Thrb, Tle5, Tmem151a, Tmem179, Tmem191, Tmem44, Tmem59, Tubb2a, Tubb4b, Tusc3, Uqcrc1, Usp14, Vhl, Vxn, Wsb2, Zfp239, Zfp365, Zfp523, Zfyve21, Zhx1, Zmat4
